Organism: Homo sapiens
Source: Enrichr library Proteomics Drug Atlas 2023
Set type: proteins whose abundance changes after treatment with a compound
Resource: https://www.nature.com/articles/s41587-022-01539-0

Up-regulated or higher (145):
- CDKN1A (cyclin dependent kinase inhibitor 1A)
- CFAP410 (cilia and flagella associated protein 410)
- FGF2 (fibroblast growth factor 2)
- SYCP1 (synaptonemal complex protein 1)
- GAS2L1 (growth arrest specific 2 like 1)
- PARP3 (poly(ADP-ribose) polymerase family member 3)
- ZNF250 (zinc finger protein 250)
- KRT222 (keratin 222)
- MT1E (metallothionein 1E)
- MISP3 (MISP family member 3)
- CDK18 (cyclin dependent kinase 18)
- ANKRD39 (ankyrin repeat domain 39)
- MOSPD3 (motile sperm domain containing 3)
- FYRD1 (FYRN and FYRC domains INO80 complex interactor 1)
- ABAT (4-aminobutyrate aminotransferase)
- MRPL49 (mitochondrial ribosomal protein L49)
- KCNAB2 (potassium voltage-gated channel subfamily A regulatory beta subunit 2)
- CSTF2T (cleavage stimulation factor subunit 2 tau variant)
- DOCK3 (dedicator of cytokinesis 3)
- PFKFB1 (6-phosphofructo-2-kinase/fructose-2,6-biphosphatase 1)
- FKBP2 (FKBP prolyl isomerase 2)
- GATA2 (GATA binding protein 2)
- NPTXR (neuronal pentraxin receptor)
- AUNIP (aurora kinase A and ninein interacting protein)
- ZNF740 (zinc finger protein 740)
- HDHD3 (haloacid dehalogenase like hydrolase domain containing 3)
- CRTC1 (CREB regulated transcription coactivator 1)
- TTC14 (tetratricopeptide repeat domain 14)
- TEN1 (TEN1 subunit of CST complex)
- RGP1 (RGP1 partner of RAB6A GEF complex)
- GDF15 (growth differentiation factor 15)
- SMARCD3 (SWI/SNF related BAF chromatin remodeling complex subunit D3)
- ZNF564 (zinc finger protein 564)
- SGTB (small glutamine rich tetratricopeptide repeat co-chaperone beta)
- DAPK2 (death associated protein kinase 2)
- NQO1 (NAD(P)H quinone dehydrogenase 1)
- CEP128 (centrosomal protein 128)
- KLF3 (KLF transcription factor 3)
- CCN3 (cellular communication network factor 3)
- ERICH1 (glutamate rich 1)
- PAQR7 (progestin and adipoQ receptor family member 7)
- HSPBAP1 (HSPB1 associated protein 1)
- PAIP2 (poly(A) binding protein interacting protein 2)
- ABCD1 (ATP binding cassette subfamily D member 1)
- KLHL11 (kelch like family member 11)
- USP31 (ubiquitin specific peptidase 31)
- KCTD18 (potassium channel tetramerization domain containing 18)
- ADPRHL1 (ADP-ribosylhydrolase like 1)
- RFX3 (regulatory factor X3)
- NFKBIA (NFKB inhibitor alpha)
- STK17A (serine/threonine kinase 17a)
- RABEP1 (rabaptin, RAB GTPase binding effector protein 1)
- PNPLA2 (patatin like domain 2, triacylglycerol lipase)
- CALU (calumenin)
- TP53 (tumor protein p53)
- RUNDC1 (RUN domain containing 1)
- MALSU1 (mitochondrial assembly of ribosomal large subunit 1)
- CRIP1 (cysteine rich protein 1)
- GALNT5 (polypeptide N-acetylgalactosaminyltransferase 5)
- TXNDC15 (thioredoxin domain containing 15)
- ABHD2 (abhydrolase domain containing 2, acylglycerol lipase)
- PIP (prolactin induced protein)
- ZSCAN21 (zinc finger and SCAN domain containing 21)
- BRSK2 (BR serine/threonine kinase 2)
- ZNF749 (zinc finger protein 749)
- FNTA (farnesyltransferase, CAAX box, subunit alpha)
- PLEKHA6 (pleckstrin homology domain containing A6)
- CYP24A1 (cytochrome P450 family 24 subfamily A member 1)
- CYB5A (cytochrome b5 type A)
- MYL6B (myosin light chain 6B)
- ELK1 (ETS transcription factor ELK1)
- LARP6 (La ribonucleoprotein 6, translational regulator)
- ARHGEF17 (Rho guanine nucleotide exchange factor 17)
- MT1X (metallothionein 1X)
- COL11A1 (collagen type XI alpha 1 chain)
- SPIRE2 (spire type actin nucleation factor 2)
- CPE (carboxypeptidase E)
- KIFC3 (kinesin family member C3)
- BLOC1S5 (biogenesis of lysosomal organelles complex 1 subunit 5)
- RNASE4 (ribonuclease A family member 4)
- PMF1 (polyamine modulated factor 1)
- PSAP (prosaposin)
- DCTN2 (dynactin subunit 2)
- FTL (ferritin light chain)
- KSR2 (kinase suppressor of ras 2)
- TMT1A (thiol methyltransferase 1A)
- CSNK1G2 (casein kinase 1 gamma 2)
- COQ8A (coenzyme Q8A)
- KMT2B (lysine methyltransferase 2B)
- TRIM62 (tripartite motif containing 62)
- NEIL3 (nei like DNA glycosylase 3)
- ACSM3 (acyl-CoA synthetase medium chain family member 3)
- ABTB1 (ankyrin repeat and BTB domain containing 1)
- WDR19 (WD repeat domain 19)
- NR1D2 (nuclear receptor subfamily 1 group D member 2)
- RNF181 (ring finger protein 181)
- PICK1 (protein interacting with PRKCA 1)
- ONECUT2 (one cut homeobox 2)
- NCOA1 (nuclear receptor coactivator 1)
- TPP1 (tripeptidyl peptidase 1)
- SEC11C (SEC11 homolog C, signal peptidase complex subunit)
- MBNL2 (muscleblind like splicing regulator 2)
- RNF223 (ring finger protein 223)
- ZNF267 (zinc finger protein 267)
- VSNL1 (visinin like 1)
- ABHD3 (abhydrolase domain containing 3, phospholipase)
- NRIP1 (nuclear receptor interacting protein 1)
- HERPUD1 (homocysteine inducible ER protein with ubiquitin like domain 1)
- BSDC1 (BSD domain containing 1)
- TEP1 (telomerase associated protein 1)
- CLSTN3 (calsyntenin 3)
- L1CAM (L1 cell adhesion molecule)
- AASDH (aminoadipate-semialdehyde dehydrogenase)
- TCEA2 (transcription elongation factor A2)
- FBXL20 (F-box and leucine rich repeat protein 20)
- FOSB (FosB proto-oncogene, AP-1 transcription factor subunit)
- TMUB2 (transmembrane and ubiquitin like domain containing 2)
- ATXN7L3 (ataxin 7 like 3)
- DFFB (DNA fragmentation factor subunit beta)
- RCN2 (reticulocalbin 2)
- MMP14 (matrix metallopeptidase 14)
- IRF2 (interferon regulatory factor 2)
- MSX1 (msh homeobox 1)
- TRMT2B (tRNA methyltransferase 2B)
- FUCA1 (alpha-L-fucosidase 1)
- GCH1 (GTP cyclohydrolase 1)
- IFT70B (intraflagellar transport 70B)
- PEX5 (peroxisomal biogenesis factor 5)
- RNPEPL1 (arginyl aminopeptidase like 1)
- ATG10 (autophagy related 10)
- ATF3 (activating transcription factor 3)
- DHRS1 (dehydrogenase/reductase 1)
- TBC1D13 (TBC1 domain family member 13)
- ZSWIM1 (zinc finger SWIM-type containing 1)
- ENTR1 (endosome associated trafficking regulator 1)
- PLK2 (polo like kinase 2)
- HSBP1 (heat shock factor binding protein 1)
- FGGY (FGGY carbohydrate kinase domain containing)
- AMOT (angiomotin)
- PLPP6 (phospholipid phosphatase 6)
- LSM10 (LSM10, U7 small nuclear RNA associated)
- BCL2L12 (BCL2 like 12)
- MSRB2 (methionine sulfoxide reductase B2)
- CHPF2 (chondroitin polymerizing factor 2)
- HEMK2 (HemK methyltransferase 2, ETF1 glutamine and histone H4 lysine)

Down-regulated or lower (148):
ACSL6, ADGRE2, ADM, AMD1, AMMECR1, ANAPC4, ANKRD16, ARHGAP22, ARSK, ASTE1, ATL1, BAIAP2, BBS1, BMP8A, BORCS6, CADPS, CCDC9B, CCPG1, CD81, CDPF1, CENPH, CENPP, CLASP1, CNNM1, CNTRL,
CREG1, CRIM1, CYLD, DALRD3, DDN, DENND5A, DHRS3, DNAH6, DOCK11, DONSON, EEF1A1, EFCAB14, ESAM, FADS1, FAR1, FGFR4, FMNL3, FOXRED2, GALNT4, GALNT6, GHITM, GPCPD1, GRAMD2B, GTF2IRD1, H1-2,
HASPIN, HIF1A, HIVEP2, HMGCS1, HOXA9, ID1, IDI1, IFRD1, IGFBP3, IVNS1ABP, JAG2, JRKL, KIAA1586, LSM5, MAP3K11, MDK, MED12L, MIEF2, MPHOSPH9, MSMO1, MUS81, MYC, NAA38, NADK, NARF,
NCBP2AS2, NDFIP2, NEB, NECTIN2, NIN, NR2C1, NXT1, PARL, PARPBP, PCSK9, PHF19, PLCD1, PLD6, PLEKHG2, PPHLN1, PRDM4, QPCTL, RAPGEF2, RBL2, RCHY1, RHOB, RPL37, RPS27A, RRAGD, SCD,
SDC4, SEC14L1, SESN2, SLC15A4, SLC19A2, SLC23A2, SLC25A33, SLC38A5, SLC39A3, SLC43A3, SLC45A4, SLC4A7, SLC7A2, SMIM19, SOCS2, SS18L1, STC2, TCTN3, THEM4, TMEM131L, TMEM14C, TMEM248, TMEM259, TMEM39B, TMEM59,
TNNI3, TOR3A, TRAF3, TRIB3, TRPC4AP, TRPT1, TSPAN31, TSPAN4, TTBK2, UBE2J1, UNKL, UPP1, VIM, XRN2, ZC3H12C, ZFP90, ZFYVE28, ZMYM6, ZNF16, ZNF408, ZNF557, ZNF57, ZNF776

Gene set: AM 630
